Organism: Homo sapiens
Source: Enrichr library Ligand Perturbations from GEO
Set type: genes differentially expressed after treatment with a ligand
Resource: http://www.ncbi.nlm.nih.gov/geo/

Up-regulated or higher (301):
RPS27A, KRT19, KRTAP4-1, ALDOAP2, RAN, MIF, ECHS1, SMCO4, NHP2, NDUFB4, RPL39, LDHA, RPL10, ZNF579, MT1L, PPIAP30, GSTM1, PIEZO1, BAALC, H3-4, RPS11, RPS26, IFITM4P, HLA-G, EPRS1,
TOMM6, RPL9, RPLP0, HLA-F-AS1, ITPR3, ELFN1, TXN, FBXL17, TMEM175, ANKK1, RPL10L, ATP5PF, RPS10P7, SH3BGRL3, DBI, NIBAN2, ARHGAP33, IFITM5, FUT6, GPR150, NACA2, IER5, PRNP, TRMT112, CAD,
CSAG4, BMP8B, DOK7, MAL, RPS16, SNORA7A, RPL37A, SF3A2, BHLHE23, IFITM1, PGAM1P5, DRD4, CASKIN1, KRTAP1-3, NDUFV1, FBRSL1, RPA3, SPPL2B, C19orf73, S100A6, NDUFA11, EIF3B, RPS4X, TMA7, TBC1D10B,
ATP5F1B, RPS3, GSTM3, HCN4, KRTAP2-4, CDK2AP1, MT2A, RPS6P6, LCE1A, POLR2H, RPL3, RPL29, ATP5F1E, NDUFA3, GPX4, TPI1, AGAP3, RPSAP52, EDN2, RPS7, LCE5A, SLC35E4, TIMM8B, CYB5R3, RPL7,
ARPC3, CMIP, H4C2, RWDD1, MT1X, MCM5, CST6, RPL23, GAPDH, RPS13, RPL35A, TUBB4B, ADAMTS7, PFN1P2, CSTB, BBC3, RPS3A, RPL34, ST14, DNASE1L1, CBX7, KLF16, SNHG5, GRIN2D, LCE1C,
H3C6, OGFR, RPL23AP32, PGK1, MYL6, CD81, CACNA1I, CRHR2, FLJ22184, CASP8, RPL27A, S100A2, ZSCAN10, P4HB, TBCA, HS2ST1, UBB, PRR7, H4C13, COXFA4, ATP5MC2, PRR5, TSPAN10, SNRPE, CKS2,
RPS18, THOP1, NEUROG3, SPATA2L, RCOR2, SYCE1L, RPL22L1, MYL12B, SPSB4, BCAM, FCRLB, MDK, RPS24, LOC649294, RPL23A, RPS2P32, MGC10814, SNORA78, RPS29, NKD2, EDARADD, CXCL14, GAPDHP62, CCT3, POU3F3,
GAL, FAM162A, EIF5A, MYPOP, TPSG1, RPL36, IFITM3, LINC00304, FAM131C, SND1, ERH, CAPS, TNRC18, MCM7, RPL30, SNRPF, RPL5, RPL17, UQCRQ, COA4, RPL18A, KRTCAP2, EIF3E, IRX3, ATP6V1F,
METTL26, ENO1, COX6C, RPL28, EXOC3L2, NDUFS8, LRP3, TNNC1, TRABD2B, BTF3, NPAS3, PSMA3, PABPC1, HINT1, FTH1, RPL13A, PARD6G, LONP1, UCN2, LCE1D, MEX3D, CACNA1E, IFITM2, TUFM, MT1H,
KIAA2012, PFKL, OAZ1, HOXA3, GALR3, PPDPF, SLC25A3, RPL24, RPL13AP3, EPOP, RPL10A, PRDX5, VHL, UQCR10, BTF3P11, RPS15A, ILDR1, TUBA3D, GAA, TPI1P2, PALM2AKAP2, RTN3, PTMS, FGF3, TMEM205,
MRPL13, UBA52, RPL7A, RPL19P12, SLC16A3, LINC02076, DLGAP3, LOC440461, SIK1, NDUFS7, APRT, SMARCC2, SLC7A5, SELENOF, ATP5PB, COX8A, GRN, KLC3, GPR153, MT1A, COX6A2, PARP10, MVD, NCOR2, HCN2,
MMP17, RPL36A, RPL38, MT1B, RPS8, RPS2P45, FTHL17, RPS15, KLK3, TLE1, PHGDH, H4C3, SYN1, EN2, SOX3, EEF2, H4C4, PSMD8, UTS2R, CD4, GABARAP, IFRD2, RPS23, HSD17B10, FHIT,
CEBPA

Down-regulated or lower (299):
DTYMK, RPS20, SPINT2, PNP, EIF3C, HMGN1, VAMP8, BRD2, MYL12A, ANXA2P1, RPS2, SEM1, STRAP, EMG1, MRPL18, RPL13, PSMD4, U2AF1, H3-5, SERF2, LAS1L, UBL5, DAZAP2, CDKN2C, MORF4L1,
PDHA1, SSR2, ALYREF, PARK7, COPRS, NME2, KRT18, RPS28, TUBA1B, SRPRA, FBL, SARNP, MRPS6, NUCLEOLIN, TK1, LOC100505502, MRFAP1L1, AURKAIP1, SAP18, FTL, B4GALT1, HSF1, DROSHA, ODC1, C19orf33,
NDUFA8, DNAJA1, GPI, SEMA3B, TNFAIP1, PRR13, BLVRA, HS6ST1, RPL19, MAGEA12, EIF3K, HNRNPA1L2, EEF1D, NDUFB9, FKBP2, GPX1, PHRF1, BRI3, GUK1, HEBP1, HMGN2, MRPS25, WDR45B, CLTA, H2AZ2,
H3-3B, UBXN1, RPS14, NICOL1, HSPE1, ACTB, AAGAB, ID1, SAE1, UQCC3, H2AC19, PSME2, YWHAQ, C1orf174, C1QBP, MFN2, ACBD6, EIF1, SHROOM3, PRAG1, PSMG1, RPS6, GAR1, ATP6V1G1, HEXIM1,
RPL26, CYB5B, NEU1, PSME1, SLC25A5, NME3, NELFE, RPS25, CD63, RHEB, TIMM17A, ACAT2, PEBP1, TIMCC, C1orf35, NOP10, TXNL1, PIM3, CTNNB1, SRSF3, DHRS3, LOC644936, ADRA2C, HSD17B2, TMEM184B,
RTCB, TPD52L1, KRT8, BOLA2B, SLC48A1, RAB34, SELENOH, COX17, C11orf58, COA3, UQCRH, CCT7, RPA1, BIRC5, BEX3, HSPA8, HYPK, POTEF, UQCR11, RPL14, ATP5MC3, CCDC83, TIMM13, RPS27, NDUFS5,
ARL6IP4, RPL27, RTRAF, SRP14, PPIC, GCN1, MRPL51, RPL41, NUP62, DAP3, HMGB2, PSMB6, RPLP2, SRSF9, PRDX4, VDAC2, TXNDC17, ELOC, GNG11, JTB, LDHB, ELOB, CALR, ILF2, SNRPD3,
HES7, TM7SF2, SSRP1, MAGEA2B, SF3B5, MRFAP1, FDPS, SLC2A14, FAU, NPM3, MCRIP2, NHSL3, RIC8A, ASNS, PYCR1, RPL4, PTMA, SMOC2, ATP5PD, AMOTL2, RAD54L, H2AZ1, RPLP0P2, PDIA4, PTTG1,
PLK2, GDF15, PDIA6, PRPF6, EIF3D, WASH2P, HNRNPL, CKS1B, RANBP1, LAMP1, GSTP1, SAT2, ATP5MK, SRSF5, TOMM22, BTBD6, CCT4, TRIB3, MCM3, H3-3A, MANF, ANXA2, CNPY2, CHMP4A, EMC6,
NUDC, EEF1A1, IGFBP2, RPSA, GLRX5, TNFRSF12A, WDR6, JDP2, RPL12, CAVIN1, ADM, NFKBIA, TSPAN3, HNRNPM, PHB2, MARS1, ZFYVE21, KRT10, SNHG32, ABR, ACTG1, HNRNPF, EMP1, NEDD8, ERP29,
TCF3, ZNF629, CDC42EP5, SNRPD2, CRELD2, IER2, OCIAD2, SMR3B, FSTL1, SNRPD1, TMED2, DNM1P35, PSMB1, ERBB2, UBALD2, UBC, ARL6IP1, RPS17, DBN1, ATF4, ATP5IF1, PODXL, PLSCR3, SRRM2, LSM7,
PAGR1, MDH1, CCT2, UBE2S, DDX54, ATP1B3, DIAPH1, XRCC6, RPLP1, PRDX1, CYP51A1-AS1, MARCKS, NMB, MRPS34, NOP16, TUBA1C, TMSB4X, PTGES3, DGCR2, SHISA5, CHP1, MPC2, ANAPC11, PPP1R14B

Set: estradiol_human_endometrial cancer cells_GSE56946_ligand:224
Study: GSE56946
